LJP006 HCC515 24H-WYE-125132-1.11
Homo sapiens, Enrichr library LINCS L1000 Chem Pert

Set type: genes differentially expressed after treatment with a drug or compound
Resource: https://clue.io/

Up-regulated or higher (96):
TCTA, CST1, RPS4Y1, BEX4, BEX1, DEPTOR, TSPAN4, ETHE1, UBQLN2, IFITM1, SQOR, AOPEP, RGS10, CFB, LAMP2, PLPP3, ABCC3, LETMD1, AMDHD2, CFD, TFPI, TSC22D3, SULT1A1, SMAD3, GSN,
SNHG32, KDM5D, TNS3, RSRP1, NOP53, SCNN1A, VAMP1, ZNF91, EIF1AY, NPTX2, MAFF, ANXA4, PCP4, PDGFC, IGBP1, BACE2, LGALS8, ARMCX1, MTSS1, EPAS1, SERPINF1, CAMLG, PRKCQ, GNPDA1, CTSB,
PPL, SULT1C2, RCBTB2, PELI2, SELENOP, KLHL24, MINDY1, ABCG1, RAP1GAP, COL11A1, LPAR6, ORAI3, FN1, FOLR1, SLC16A6, F13A1, DUSP6, FBN2, NUPR1, PLEKHA5, CCNG2, VDAC1, WWOX, PTPRO, PLXND1,
AHNAK2, NOTCH1, TPP1, NPC1, NXN, CCDC28A, CSNK2A2, HBP1, TCF7L2, SHFL, MAF, RPL36, NEAT1, WDR45, HEBP1, EIF4B, YBX3, DPP4, C1RL, POLR1D, RIOK3

Down-regulated or lower (69):
ACAT2 ANP32E APOBEC3B AREG ASF1B ATAD2 AURKA BIRC5 BUB1 CCL2 CCNA2 CCNF CDC25A CDC6 CDK1 DDIT4 DHCR7 DTL EED EIF1AX EIF4E EREG EZH2 FANCI FEN1
G0S2 GAL GBP1 GPER1 ICMT IGFBP3 JPT1 KIF18B KIF20A KPNA2 LIG1 LMNB1 LRRC17 LTF MAOB MCM10 MCM4 MCM5 MYLK NAT1 NEK2 NES PDE4B PEG10 PRPF4
PSPH RCAN1 RFC5 S100A2 SERPINE2 SHCBP1 SLC1A1 SPINK1 SRGN SRM TFDP1 TFRC TK1 TMEM158 TMEM47 TNC TUBG1 TYMS VRK1
